# CPC010 MCF7 6H-trichostatin a-10.0

Organism: Homo sapiens
Source: Enrichr library LINCS L1000 Chem Pert
Set type: genes differentially expressed after treatment with a drug or compound
Resource: https://clue.io/

Up-regulated or higher (144):
- ABCA5 (ATP binding cassette subfamily A member 5)
- ABCC3 (ATP binding cassette subfamily C member 3)
- ABR (ABR activator of RhoGEF and GTPase)
- ACKR4 (atypical chemokine receptor 4)
- ADCYAP1 (adenylate cyclase activating polypeptide 1)
- AKR1C3 (aldo-keto reductase family 1 member C3)
- ALAS1 (5'-aminolevulinate synthase 1)
- ALDH18A1 (aldehyde dehydrogenase 18 family member A1)
- AMDHD2 (amidohydrolase domain containing 2)
- ANGEL2 (angel homolog 2)
- ANGPTL2 (angiopoietin like 2)
- ANKRA2 (ankyrin repeat family A member 2)
- AP1S1 (adaptor related protein complex 1 subunit sigma 1)
- AP2B1 (adaptor related protein complex 2 subunit beta 1)
- APBB2 (amyloid beta precursor protein binding family B member 2)
- APOE (apolipoprotein E)
- ARHGAP28 (Rho GTPase activating protein 28)
- ARID1A (AT-rich interaction domain 1A)
- ATF2 (activating transcription factor 2)
- ATP6V0A1 (ATPase H+ transporting V0 subunit a1)
- ATRX (ATRX chromatin remodeler)
- ATXN10 (ataxin 10)
- ATXN2L (ataxin 2 like)
- AURKA (aurora kinase A)
- AVP (arginine vasopressin)
- BAP1 (BRCA1 associated deubiquitinase 1)
- BAX (BCL2 associated X, apoptosis regulator)
- BCL7B (BAF chromatin remodeling complex subunit BCL7B)
- BFSP2 (beaded filament structural protein 2)
- BMP15 (bone morphogenetic protein 15)
- C1QA (complement C1q A chain)
- C1QB (complement C1q B chain)
- CA12 (carbonic anhydrase 12)
- CA5BP1 (carbonic anhydrase 5B pseudogene 1)
- CACNA1D (calcium voltage-gated channel subunit alpha1 D)
- CAPZB (capping actin protein of muscle Z-line subunit beta)
- CCDC144A (coiled-coil domain containing 144A)
- CCL8 (C-C motif chemokine ligand 8)
- CCNA1 (cyclin A1)
- CCNA2 (cyclin A2)
- CCND2 (cyclin D2)
- CCR9 (C-C motif chemokine receptor 9)
- CD3E (CD3 epsilon subunit of T-cell receptor complex)
- CD4 (CD4 molecule)
- CD8B (CD8 subunit beta)
- CDKN2A (cyclin dependent kinase inhibitor 2A)
- CDS2 (CDP-diacylglycerol synthase 2)
- CFH (complement factor H)
- CHERP (calcium homeostasis endoplasmic reticulum protein)
- CIAPIN1 (cytokine induced apoptosis inhibitor 1)
- CIB2 (calcium and integrin binding family member 2)
- CLASP2 (cytoplasmic linker associated protein 2)
- CMPK1 (cytidine/uridine monophosphate kinase 1)
- COL18A1 (collagen type XVIII alpha 1 chain)
- COL1A1 (collagen type I alpha 1 chain)
- COPS7B (COP9 signalosome subunit 7B)
- COPS8 (COP9 signalosome subunit 8)
- COPZ2 (coat protein complex I subunit zeta 2)
- CPNE6 (copine 6)
- CRH (corticotropin releasing hormone)
- CRISP1 (cysteine rich secretory protein 1)
- CTSS (cathepsin S)
- CXCL3 (C-X-C motif chemokine ligand 3)
- CXCR5 (C-X-C motif chemokine receptor 5)
- CYP2E1 (cytochrome P450 family 2 subfamily E member 1)
- DAPK1 (death associated protein kinase 1)
- DBH (dopamine beta-hydroxylase)
- DCLK1 (doublecortin like kinase 1)
- DCUN1D4 (defective in cullin neddylation 1 domain containing 4)
- DENND5B (DENN domain containing 5B)
- DICER1 (dicer 1, ribonuclease III)
- DKFZP434A062 (uncharacterized LOC26102)
- DKK3 (dickkopf Wnt signaling pathway inhibitor 3)
- DNAH3 (dynein axonemal heavy chain 3)
- DNASE1L3 (deoxyribonuclease 1L3)
- DR1 (down-regulator of transcription 1)
- DSG2 (desmoglein 2)
- DST (dystonin)
- DUSP1 (dual specificity phosphatase 1)
- ELP4 (elongator acetyltransferase complex subunit 4)
- EPS8L1 (EPS8 signaling adaptor L1)
- FAM135A (family with sequence similarity 135 member A)
- FBXO24 (F-box protein 24)
- FOSL2 (FOS like 2, AP-1 transcription factor subunit)
- FRS2 (fibroblast growth factor receptor substrate 2)
- FSHB (follicle stimulating hormone subunit beta)
- GADD45A (growth arrest and DNA damage inducible alpha)
- GAPVD1 (GTPase activating protein and VPS9 domains 1)
- GBE1 (1,4-alpha-glucan branching enzyme 1)
- GHR (growth hormone receptor)
- GNA15 (G protein subunit alpha 15)
- GNG5 (G protein subunit gamma 5)
- GNL3L (G protein nucleolar 3 like)
- GOLGA1 (golgin A1)
- GPER1 (G protein-coupled estrogen receptor 1)
- HSPH1 (heat shock protein family H (Hsp110) member 1)
- IGFBP1 (insulin like growth factor binding protein 1)
- IGHM (immunoglobulin heavy constant mu)
- ISOC1 (isochorismatase domain containing 1)
- ISYNA1 (inositol-3-phosphate synthase 1)
- JMJD7 (jumonji domain containing 7)
- KAT8 (lysine acetyltransferase 8)
- KCNF1 (potassium voltage-gated channel modifier subfamily F member 1)
- KIR3DL1 (killer cell immunoglobulin like receptor, three Ig domains and long cytoplasmic tail 1)
- KRT10 (keratin 10)
- LMX1B (LIM homeobox transcription factor 1 beta)
- MAP2K2 (mitogen-activated protein kinase kinase 2)
- MAPKAPK5 (MAPK activated protein kinase 5)
- MELK (maternal embryonic leucine zipper kinase)
- MPIG6B (megakaryocyte and platelet inhibitory receptor G6b)
- MTMR7 (myotubularin related protein 7)
- NAXD (NAD(P)HX dehydratase)
- NCR3 (natural cytotoxicity triggering receptor 3)
- NFIB (nuclear factor I B)
- NOTCH1 (notch receptor 1)
- NPM1 (nucleophosmin 1)
- NPTN (neuroplastin)
- NR3C1 (nuclear receptor subfamily 3 group C member 1)
- NR3C2 (nuclear receptor subfamily 3 group C member 2)
- OGFRL1 (opioid growth factor receptor like 1)
- PACSIN3 (protein kinase C and casein kinase substrate in neurons 3)
- PATJ (PATJ crumbs cell polarity complex component)
- PID1 (phosphotyrosine interaction domain containing 1)
- PLPBP (pyridoxal phosphate binding protein)
- PLS1 (plastin 1)
- PPIG (peptidylprolyl isomerase G)
- PROM1 (prominin 1)
- PRPF18 (pre-mRNA processing factor 18)
- PRR5 (proline rich 5)
- RAB3GAP2 (RAB3 GTPase activating non-catalytic protein subunit 2)
- RIPOR1 (RHO family interacting cell polarization regulator 1)
- SNHG20 (small nucleolar RNA host gene 20)
- SPIDR (scaffold protein involved in DNA repair)
- STUM (stum, mechanosensory transduction mediator homolog)
- TBC1D9B (TBC1 domain family member 9B)
- TCF20 (transcription factor 20)
- TEDC2 (tubulin epsilon and delta complex 2)
- TGFB2 (transforming growth factor beta 2)
- VWA7 (von Willebrand factor A domain containing 7)
- ZNF512B (zinc finger protein 512B)
- ZNF586 (zinc finger protein 586)
- ZNF821 (zinc finger protein 821)
- ZNF83 (zinc finger protein 83)
- ZNF862 (zinc finger protein 862)

Down-regulated or lower (110):
- AASDHPPT (aminoadipate-semialdehyde dehydrogenase-phosphopantetheinyl transferase)
- ABHD4 (abhydrolase domain containing 4, N-acyl phospholipase B)
- ADD3 (adducin 3)
- AGK (acylglycerol kinase)
- ALDOC (aldolase, fructose-bisphosphate C)
- ALX3 (ALX homeobox 3)
- ANKRD12 (ankyrin repeat domain 12)
- AP1M2 (adaptor related protein complex 1 subunit mu 2)
- ARHGAP25 (Rho GTPase activating protein 25)
- ARHGAP32 (Rho GTPase activating protein 32)
- ARHGEF17 (Rho guanine nucleotide exchange factor 17)
- ARID3B (AT-rich interaction domain 3B)
- ARID4B (AT-rich interaction domain 4B)
- ASF1A (anti-silencing function 1A histone chaperone)
- ASGR1 (asialoglycoprotein receptor 1)
- ASMT (acetylserotonin O-methyltransferase)
- ATG9A (autophagy related 9A)
- ATP2A3 (ATPase sarcoplasmic/endoplasmic reticulum Ca2+ transporting 3)
- ATP2C1 (ATPase secretory pathway Ca2+ transporting 1)
- ATP9A (ATPase phospholipid transporting 9A)
- ATXN7L1 (ataxin 7 like 1)
- B3GALT1 (beta-1,3-galactosyltransferase 1)
- B3GNT1
- CACNA1I (calcium voltage-gated channel subunit alpha1 I)
- CADM4 (cell adhesion molecule 4)
- CALM1 (calmodulin 1)
- CALY (calcyon neuron specific vesicular protein)
- CAPRIN2 (caprin family member 2)
- CAPZB (capping actin protein of muscle Z-line subunit beta)
- CASP1 (caspase 1)
- CASP3 (caspase 3)
- CBLB (Cbl proto-oncogene B)
- CBX3 (chromobox 3)
- CCHCR1 (coiled-coil alpha-helical rod protein 1)
- CD3G (CD3 gamma subunit of T-cell receptor complex)
- CD4 (CD4 molecule)
- CD81 (CD81 molecule)
- CDK5RAP3 (CDK5 regulatory subunit associated protein 3)
- CISD1 (CDGSH iron sulfur domain 1)
- CLEC4M (C-type lectin domain family 4 member M)
- CLN3 (CLN3 lysosomal/endosomal transmembrane protein, battenin)
- CREB3L1 (cAMP responsive element binding protein 3 like 1)
- CSPG5 (chondroitin sulfate proteoglycan 5)
- CYFIP2 (cytoplasmic FMR1 interacting protein 2)
- CYP2A7P1 (cytochrome P450 family 2 subfamily A member 7 pseudogene 1)
- DAXX (death domain associated protein)
- DBP (D-box binding PAR bZIP transcription factor)
- DICER1 (dicer 1, ribonuclease III)
- DIPK2B (divergent protein kinase domain 2B)
- DKK3 (dickkopf Wnt signaling pathway inhibitor 3)
- DMAC2L (distal membrane arm assembly component 2 like)
- DNAI2 (dynein axonemal intermediate chain 2)
- DSP (desmoplakin)
- DYRK1B (dual specificity tyrosine phosphorylation regulated kinase 1B)
- ELK4 (ETS transcription factor ELK4)
- EYA2 (EYA transcriptional coactivator and phosphatase 2)
- FBLN2 (fibulin 2)
- FBXO11 (F-box protein 11)
- FERMT2 (FERM domain containing kindlin 2)
- FGFR2 (fibroblast growth factor receptor 2)
- GABRR2 (gamma-aminobutyric acid type A receptor subunit rho2)
- GAL (galanin and GMAP prepropeptide)
- GBX1 (gastrulation brain homeobox 1)
- GNPDA1 (glucosamine-6-phosphate deaminase 1)
- GPR161 (G protein-coupled receptor 161)
- GRIN1 (glutamate ionotropic receptor NMDA type subunit 1)
- H2AC16 (H2A clustered histone 16)
- HFE (homeostatic iron regulator)
- HLA-DMA (major histocompatibility complex, class II, DM alpha)
- HLA-DRA (major histocompatibility complex, class II, DR alpha)
- HOOK1 (hook microtubule tethering protein 1)
- IFNA2 (interferon alpha 2)
- INTS15 (integrator complex subunit 15)
- JMJD6 (jumonji domain containing 6, arginine demethylase and lysine hydroxylase)
- KBTBD2 (kelch repeat and BTB domain containing 2)
- KCNK5 (potassium two pore domain channel subfamily K member 5)
- KIF14 (kinesin family member 14)
- KNG1 (kininogen 1)
- KRT19P2 (keratin 19 pseudogene 2)
- KRT8P12 (keratin 8 pseudogene 12)
- LINC01565 (long independently transcribed non-coding RNA 1565)
- LPGAT1 (lysophosphatidylglycerol acyltransferase 1)
- LRRC14 (leucine rich repeat containing 14)
- MNAT1 (MNAT1 component of CDK activating kinase)
- MTCL1 (microtubule crosslinking factor 1)
- MVB12B (multivesicular body subunit 12B)
- NALF2 (NALCN channel auxiliary factor 2)
- NUSAP1 (nucleolar and spindle associated protein 1)
- OXA1L (OXA1L mitochondrial inner membrane insertase)
- PCM1 (pericentriolar material 1)
- PDE4DIP (phosphodiesterase 4D interacting protein)
- PLK1 (polo like kinase 1)
- PNMA2 (PNMA family member 2)
- PRDX6 (peroxiredoxin 6)
- PRR15L (proline rich 15 like)
- PUM2 (pumilio RNA binding family member 2)
- PUS7L (pseudouridine synthase 7 like)
- RFX5 (regulatory factor X5)
- RPN1 (ribophorin I)
- S100A13 (S100 calcium binding protein A13)
- SMNDC1 (survival motor neuron domain containing 1)
- STAT5B (signal transducer and activator of transcription 5B)
- TDP2 (tyrosyl-DNA phosphodiesterase 2)
- TMCO1 (transmembrane and coiled-coil domains 1)
- TMPRSS3 (transmembrane serine protease 3)
- TOP2A (DNA topoisomerase II alpha)
- TRAPPC6A (trafficking protein particle complex subunit 6A)
- TSPAN3 (tetraspanin 3)
- TUBB6 (tubulin beta 6 class V)
- USP14 (ubiquitin specific peptidase 14)
